Gene set: Markers Of Arcuate Nucleus Of Medulla In Myelencephalon PMID22996553
Species: Homo sapiens
Database: Enrichr library HDSigDB Human 2021
Study: PMID:22996553
Set type: gene signatures collected for Huntington's disease research
Resource: https://www.hdinhd.org/

Genes (159):
ACTN2, ADRA1B, AMDHD1, ANO3, ANXA3, AOX1, AQP3, ARL4C, ASB2, AUNIP, B3GLCT, BARHL1, BCL11A, BDKRB2, BEAN1, BEND5, BMERB1, BMP5, BMPER, CA10, CA7, CD247, CDH23, CDH7, CDH8,
CDHR3, CHGB, CHRD, CHRM3, CHST8, CITED2, CLSTN2, CNN1, CNTN3, CNTNAP5, CPLX3, CPNE9, CTXN3, CYP26B1, CYP3A43, CYP3A5, DACH2, DDIT4L, DENND1C, DGKG, DMKN, DOC2A, ECM1, EFHD2, EFR3A,
EGFLAM, ELMO1, EPHB3, ESRRG, ESYT3, FAM163A, FAM43A, FAT2, FGF5, FOSL2, FREM3, GABBR2, GABRD, GADL1, GBP1, GBP2, GBP3, GPC5, GRIK1, GRM8, GULP1, HCRTR2, HOPX, HS3ST4, HSPB3,
IGFBP3, IGSF21, IL1RAPL2, IRAG2, IRX2, KCNC2, KCNJ6, KCNQ5, KCNS2, KCNV1, KRT18, LEMD1, LMO3, LOXL2, MME, MS4A7, NDST4, NETO1, NEUROD2, NGEF, NREP, NRN1L, NXPH2, NXPH3, PCP4L1,
PDE2A, PKIB, PLA2G3, PLBD1, PLPP4, PPL, PRKCE, PRR16, PRSS1, PRSS2, PRSS23, PRSS3, PRSS3P2, PTX3, PWWP3B, QRFPR, RASGRP1, RASSF5, RGS1, RGS6, RGS8, RSPO4, SDK2, SEMA3A, SFRP1,
SIGLEC10, SIGLEC11, SIGLEC16, SLC17A7, SLC24A4, SLC25A23, SLIT3, SOHLH1, SPON2, ST6GALNAC5, STAC2, STEAP3, STUM, STXBP5L, SYN2, SYT1, SYT10, TAFA1, TAFA2, THSD7B, TINAG, TLL1, TMEM61, TMEM74B, TRAPPC3L,
TSPAN2, VAV1, VEPH1, VSIG8, WFIKKN2, ZFPM2, ZIC1, ZIC2, ZNF385B
